Organism: Homo sapiens
Source: Harmonizome dataset Tahoe Therapeutics Tahoe 100M Perturbation Atlas
Set type: drug perturbation
Association: gene-drug perturbation associations by differential expression of gene following drug perturbation
Measurement: gene expression by RNA-seq

Increased expression (100):
- EIF1 (eukaryotic translation initiation factor 1)
- TENM3 (teneurin transmembrane protein 3)
- SRRM2 (serine/arginine repetitive matrix 2)
- MGAT4C (MGAT4 family member C)
- SEMA3A (semaphorin 3A)
- ZBTB20 (zinc finger and BTB domain containing 20)
- ACTG1 (actin gamma 1)
- ROBO2 (roundabout guidance receptor 2)
- TMSB10 (thymosin beta 10)
- CNRIP1 (cannabinoid receptor interacting protein 1)
- RPL23 (ribosomal protein L23)
- ERBB4 (erb-b2 receptor tyrosine kinase 4)
- HSP90B1 (heat shock protein 90 beta family member 1)
- HNRNPA2B1 (heterogeneous nuclear ribonucleoprotein A2/B1)
- NLGN1 (neuroligin 1)
- HDAC9 (histone deacetylase 9)
- NACA (nascent polypeptide associated complex subunit alpha)
- CRISPLD1 (cysteine rich secretory protein LCCL domain containing 1)
- BCAS3 (BCAS3 microtubule associated cell migration factor)
- MED13L (mediator complex subunit 13L)
- CALR (calreticulin)
- HSPA8 (heat shock protein family A (Hsp70) member 8)
- MDM2 (MDM2 proto-oncogene)
- RPL11 (ribosomal protein L11)
- PCBP2 (poly(rC) binding protein 2)
- CDK6 (cyclin dependent kinase 6)
- SNCA (synuclein alpha)
- EPHA6 (EPH receptor A6)
- SYT1 (synaptotagmin 1)
- PTMA (prothymosin alpha)
- PUM2 (pumilio RNA binding family member 2)
- HNRNPA1 (heterogeneous nuclear ribonucleoprotein A1)
- RPL19 (ribosomal protein L19)
- GASK1B (golgi associated kinase 1B)
- NEBL (nebulette)
- HSPA9 (heat shock protein family A (Hsp70) member 9)
- RPS19 (ribosomal protein S19)
- RPS8 (ribosomal protein S8)
- MMP12 (matrix metallopeptidase 12)
- NCAPD2 (non-SMC condensin I complex subunit D2)
- MPG (N-methylpurine DNA glycosylase)
- PHF3 (PHD finger protein 3)
- H1-0 (H1.0 linker histone)
- ATP11A (ATPase phospholipid transporting 11A)
- EEF1A1 (eukaryotic translation elongation factor 1 alpha 1)
- PDIA6 (protein disulfide isomerase family A member 6)
- ARHGAP12 (Rho GTPase activating protein 12)
- ANKRD11 (ankyrin repeat domain 11)
- RPL28 (ribosomal protein L28)
- RPL13A (ribosomal protein L13a)
- SETD5 (SET domain containing 5)
- RPL34 (ribosomal protein L34)
- BRD2 (bromodomain containing 2)
- RPS20 (ribosomal protein S20)
- RPL4 (ribosomal protein L4)
- PDGFC (platelet derived growth factor C)
- RPS3 (ribosomal protein S3)
- RAD51B (RAD51 paralog B)
- NRXN3 (neurexin 3)
- EEF2 (eukaryotic translation elongation factor 2)
- NEK7 (NIMA related kinase 7)
- ZFAND3 (zinc finger AN1-type containing 3)
- RPL12 (ribosomal protein L12)
- CRIM1 (cysteine rich transmembrane BMP regulator 1)
- VTI1A (vesicle transport through interaction with t-SNAREs 1A)
- EIF4B (eukaryotic translation initiation factor 4B)
- CXADR (CXADR cell adhesion molecule)
- LUC7L3 (LUC7 like 3 pre-mRNA splicing factor)
- SLC38A2 (solute carrier family 38 member 2)
- ANKRD12 (ankyrin repeat domain 12)
- CEP112 (centrosomal protein 112)
- PRRC2C (proline rich coiled-coil 2C)
- TTC3 (tetratricopeptide repeat domain 3)
- SF3B2 (splicing factor 3b subunit 2)
- ZDHHC2 (zDHHC palmitoyltransferase 2)
- ARID1B (AT-rich interaction domain 1B)
- RPS6 (ribosomal protein S6)
- RPLP2 (ribosomal protein lateral stalk subunit P2)
- HNRNPH1 (heterogeneous nuclear ribonucleoprotein H1)
- PRRC2A (proline rich coiled-coil 2A)
- NCOR1 (nuclear receptor corepressor 1)
- GOLGA4 (golgin A4)
- LOC112694756 (uncharaterized LOC112694756)
- PDK4 (pyruvate dehydrogenase kinase 4)
- ASTN2 (astrotactin 2)
- ERO1B (endoplasmic reticulum oxidoreductase 1 beta)
- POLR2A (RNA polymerase II subunit A)
- NPM1 (nucleophosmin 1)
- RPL35A (ribosomal protein L35a)
- TNRC6A (trinucleotide repeat containing adaptor 6A)
- KLHL24 (kelch like family member 24)
- CAMKMT (calmodulin-lysine N-methyltransferase)
- SMYD3 (SET and MYND domain containing 3)
- DIP2B (DIP2 acetate--CoA ligase B (putative))
- LARP1 (La ribonucleoprotein 1, translational regulator)
- PARD3 (par-3 family cell polarity regulator)
- CPOX (coproporphyrinogen oxidase)
- HDLBP (high density lipoprotein binding protein)
- DDB2 (damage specific DNA binding protein 2)
- VPS8 (VPS8 subunit of CORVET complex)

Decreased expression (100):
VIM, SMURF2, SERPINB2, SCD, HSP90AA1, UAP1, RASAL2, JMJD1C, TFPI, GAPDH, SLC2A3, RAB7A, AREG, RTN4, STARD4, SRGAP1, ERBIN, EGR1, GJA1, HSP90AB1, PITPNC1, TXNRD1, CLDN1, ERRFI1, EZR,
CCT6A, TM4SF1, TMEM41B, MARCHF4, ASPH, DDX5, ZNF804A, EHBP1, MYL12B, NAV3, LDHA, NHSL1, CSNK1A1, ITGB1, MTAP, CCND1, GCG, CCT4, VDAC1, PHLDA1, VCL, TAX1BP1, ANKRD17, HMGA1, BIRC3,
VMP1, KLF6, FTL, POTEF, UBE2E2, PKM, PSMD2, CCDC47, HMGA2, YBX3, IPO7, PRIM2, DCBLD2, BMPR2, PRDX1, NAA50, ACTR2, BLZF1, NABP1, UBXN4, SMC4, CHD4, ARL5B, ARPC5, ITGA2,
PPM1G, CCT8, RABGEF1, TMEM123, RALY, GTPBP4, ANXA1, MKI67, BCHE, DLC1, SLC4A7, KPNB1, HSPD1, RAI14, EIF4G3, BIRC2, TUBA1B, RCOR1, ZFAND6, PARD6B, YWHAE, SLCO1B3, TPM4, RPL7L1, NSUN6

Gene list: Cabozantinib (S-malate)_A-427
Cabozantinib (S-malate) perturbation in A-427 cell line (Tahoe Therapeutics)
